Gene set: Genes Up-Regulated In dSPNs Of zQ175DN Vs HdhQ20 PMID32681824
Species: Homo sapiens
Database: Enrichr library HDSigDB Human 2021
Study: PMID:32681824
Set type: gene signatures collected for Huntington's disease research
Resource: https://www.hdinhd.org/

Genes (369):
DNM1L, TMEM147, MMP11, ZYX, LGALS8, TMEM238, TMEM183A, COPRS, POLR2A, HSDL2, GSTM2, NDUFA12, ABCA1, TUBB2B, HSPA8, N4BP2L1, EZR, PRPSAP1, ATAT1, NEDD8, SLC25A38, PCDHB8, AKR1A1, PCDHB13, ZC3HAV1,
FBXO44, DDX3X, COX6B1, RBM28, SCAPER, ARHGAP42, FAH, BAHCC1, NDUFC1, PRDX2, APOE, TATDN1, EXTL2, EIF5, MORN2, SMPDL3A, ALG2, CDC42, FABP7, SLC6A1, GCSH, IFT22, EIF4A2, TAGLN3, AIFM2,
SPACA6, TBCB, PRXL2A, PSME1, PRUNE2, FAF1, SMPD4, REEP5, TCP11L1, MAOA, ABCD2, CXCL14, GPRASP2, BPHL, B2M, FIGN, TCEAL3, TIMP2, CAST, BRINP3, TMSB4X, FKBP14, CDHR3, PCDH19, ERGIC3,
ATP5F1C, PCDHB12, SDHAF4, CHL1, SMIM30, ATG7, ATP6V1F, MYL6B, INSYN2B, UBC, GABRG1, LAPTM4A, SCG3, ECI2, GSTM5, SYP, TNNT2, DPP10, PLEKHB1, AKAIN1, RBM11, ASB16, WT1, CXXC4, GAS5,
YEATS4, CASP7, CLASP2, SRSF5, PREX2, ATP6AP1, PCDHGC3, CAMK2D, LRRN3, NDST4, MORF4L1, DEGS1, GSTO1, CD81, TSPAN31, NAGK, SLC35B1, PYURF, CHI3L1, KLHL4, ANLN, EMX2OS, FMC1, SCD, WLS,
NDUFB3, POLR2B, BEX1, LACTB2, ZCCHC7, NDRG2, GNG3, ANKRD45, FMC1-LUC7L2, NDST3, BEX2, SYTL2, SNURF, ECHS1, LAPTM4B, GABRA1, SAMD14, GNG5, RCN2, AK7, ATRAID, PYGB, CST3, RIDA, ENTPD5,
IFNGR2, ARMCX5-GPRASP2, VDAC3, TMEM196, SRP9, NCEH1, HDAC1, TSEN15, DHTKD1, TMX4, SH3BGRL, TXN, GSTM1, NINJ1, GLRX, PSMC6, NOVA1, GNG4, BCAP31, CDH18, YWHAQ, DRAP1, ANXA5, HEXB, SMIM26,
SRP14, DLEU7, PHYH, PMM2, CD200, ZFAS1, DNAJC15, SERINC1, RGS19, PRAF2, TMEM43, FAT1, MAOB, SNRPN, BID, MORF4L2, KIF5B, ACYP2, TCEAL9, TSHR, CITED2, TSPAN6, GNG5B, PRDX1, LAMP1,
MARCKS, MGST1, PSAT1, BEND3, GPI, TMEM278, ARID5B, SPCS1, HMGN5, PCDH10, DPY30, SOD2, TMEM59, USP54, ARL4C, UBB, HIGD2A, ENKUR, FNBP4, PCDH20, AHI1, PLAAT3, AGTRAP, STAT1, ZDHHC2,
G6PC3, OLIG1, NF1, NDUFB8, ANTKMT, F3, SFMBT2, FAHD2B, DMXL2, DHRS1, NDUFC2-KCTD14, ENAH, MRO, LPP, ATP1B1, BEX3, ZNF488, PDIA3, SCCPDH, SAT2, KLHDC2, RPRM, COPA, DPYSL3, SKAP2,
RALGAPA1, FAHD2A, HSD17B11, DCX, PRDX4, DOCK7, GRTP1, GTF3C6, APMAP, REST, GDI1, PLEKHG2, TMEM183BP, MYO6, MARCKSL1, THOC7, GEMIN7, GNAI2, ONECUT1, PTPRZ1, CBX4, ECE2, RUFY3, POGLUT3, FAM3C,
VWA5A, TRAM1, PCBD2, SNAPIN, TRMT2B, PRKRA, GAP43, HMGN3, MSRB2, ACSL6, BNIP2, SCARB2, WWTR1, ZWINT, PSME2, TONSL, TCERG1, PCDH11X, MIF, RPL39, DSTN, RDX, LRRC9, PRR13, ADGRA3,
GGACT, PARVA, HADH, ITGAV, ROMO1, DDX3Y, NBDY, DDC, HIGD2B, ETFDH, UACA, COMMD3, CIRBP, IGSF10, DSP, SLC16A14, LRRN1, DLD, DIS3, PRNP, AGL, ENDOD1, TANC1, MRPL39, TCEAL5,
TBCA, NDUFC2, AHSA2P, SOX11, TRAPPC1, XRCC5, ILDR2, SCG5, S100B, HINT1, CDCA7, FUS, SLC18B1, CERS2, SLC1A3, TMEM229A, NEK7, FARSB, HES6, PCDH11Y, IRGM, PCDHB11, N4BP2, FAIM2, FEZ2,
ABCG2, GPRASP1, RABAC1, DDX5, CCDC122, OMG, EIF2AK2, COX7B, SMC4, METAP2, STMN2, SF3B6, ETFBKMT, TUBB2A, ABHD14B, SDHA, POU4F1, TMEM245, PCSK1N
